EMSY
Homo sapiens, Harmonizome dataset CM4AI KOLF21J CRISPRi Gene Perturbation Atlas

Set type: gene perturbation
Association: gene-gene perturbation associations by differential expression of gene A following perturbation of gene B
Measurement: gene expression by RNA-seq

Increased expression (434):
RPL18, RPS16, RPS13, H2AC6, RPS12, TMEM258, LRRC3, C8orf33, RPS2, IL12A, RPLP2, NDUFAB1, BABAM1, SPATA3, TRIM55, PPME1, RPS21, RPS20, TAS1R1, NSL1, ATP6V1G1, HTR3B, CTXN2, TOMM22, ATP6V1C1,
RPL19, GOLGA6C, RPTOR, IGFL3, CHRFAM7A, KCNC2, RGS11, NUTM2F, IL5RA, CLEC19A, OR51B5, EIF2S3, C4BPA, RFPL2, RPL10, ATP5MG, ST6GALNAC1, UBA52, RPL22, EIF4E1B, EVI2A, LY6L, LITAFD, RPS11, ERVH48-1,
RPS14, RPL11, H2BC11, RPL41, CDC37, COL1A1, DNAJC13, RPS7, SSBP1, MTHFR, ADTRP, NDUFS6, RPLP0, RPS23, SLIRP, DNAJC5B, PLEK, NAPSA, SMIM35, CCDC92B, CD1C, CFAP97D1, PCDHGB3, PLIN4, GSTT4,
CD19, SLC35G6, MAJIN, TEX55, PCDHB6, PNMA5, AJUBA, RPL27A, PAX6, LRRC63, BFSP2, MPO, CAP1, CPLX3, ATP1A4, KLLN, ITIH3, LVRN, SLC10A6, EMC7, CIMIP1, SHB, TCP11, C8orf74, WASL-DT,
OLIG3, OR4D9, CCL3L3, TNFSF13, GYPB, GPR21, TNFRSF9, FBXW7, LY6S, TTLL2, DDOST, LCN12, SLC6A18, FIMP1, NDUFV3, GATA2, UGT2A1, GDF7, GDF9, ROPN1L, PGA5, HBG1, SLC7A13, RBM48, NR0B1,
TFF2, NTS, REP15, TAMM41, LOC124900192, RPL23, RPL29, ADRB1, SPATA31C2, STMN4, RPS3, RPS6, SEPHS2, ASB9, WNT16, DOK7, H3-5, RASAL3, RPS18, CCDC190, H2BC3, FREY1, RAB44, LIPK, SNRPE,
PCARE, GPR85, SNRPG, HBA2, MEP1A, MAGEB2, CLEC3A, PIK3C3, MARCHF1, C1QTNF9, ANGPTL8, C1QL2, GDF10, FYB1, CASTOR2, SMIM41, GASK1B, CD79A, SCN10A, NUBP2, RCOR1, OR5A2, ERH, CMPK2, FAM25C,
C9orf50, KCNV1, FAM135B, DBX2, TEX12, IGF2R, GTF2A1L, KLK15, SLITRK2, CALML5, IL9R, INSM1, TEX35, SLC34A1, ZNF292, NT5C1B, RPRD1A, DEFA5, SIGLEC11, ITPKA, AMN, HCAR1, ZMYND15, EFCAB9, CLEC4M,
EHF, AKNAD1, BTNL2, C11orf91, CLRN1, CACTIN, RPL3, DNAJC19, HUS1B, MAB21L1, CST4, TIGIT, PCDHGB1, PEG10, DHH, MR1, DAB2, RPS28, F10, EDN3, RPS29, GML, NEUROD4, GOLGA8J, MB,
LMCD1, ANKRD30B, CDC14C, LOXL4, SERPINB3, CHAT, TSPAN19, SERPINB7, POU4F1, VPREB3, SPINT2, GOLGA8K, TAS2R43, ANAPC5, TMEM52B, CCDC172, CFP, EIF3F, METTL15, HEPN1, MYH7B, SLC35B1, IL1RAPL1, RNF167, UVRAG,
ZC3HC1, DESI1, GRIN2D, RPS27A, EGFL8, TCEA1, MUC16, SERF2, CDK4, TMEM143, TOMM7, ADAM20, RPS5, CTDNEP1, TMA7, PFDN5, GOLGB1, EEF1AKMT1, HEXA, ELMO1, PRMT9, XKRX, GIP, IQCJ, C1QTNF12,
CEP70, NMT1, RIC3, HDAC5, THBS2, CILK1, WDR89, SEC14L5, RPL26, TSEN15, PNMA8C, RTRAF, RPS15A, DAZL, RPS8, TRMT112, VDAC2, H1-0, SUPV3L1, BBS9, COPS7B, PHB2, MED4, GRN, PPP2R1A,
MYL6, MRPL11, ROBO2, RPL5, PHRF1, DHDDS, TIAM1, GTPBP10, INO80C, PPP2R3B, SELENOK, WDR25, CFAP298, NUDCD2, GBF1, PHF5A, RDH5, C19orf47, CCL28, RPL13, RNF103, TCF4, P4HA3, RARS1, EMC3,
VPS53, PLCB1, RBM19, PIGA, SCCPDH, C10orf88, RPL35, RPS27, N4BP1, EMD, PIN4, TBC1D23, UBE3B, NLRP12, NDUFS5, FANCM, ZDHHC12, TMEM68, DDT, SMUG1, NIPA2, H1-2, PHKB, ABCB8, XRCC5,
LARP7, UBXN1, UBL5, RPS17, KHDC1, SDHC, NCEH1, FKBP1A, TMEM106C, WNT3, CEP57, OSGEPL1, PSMB7, ATP6V0C, TAF9, NFX1, NUP155, TUBB4B, COG5, RPS26, IKZF2, CDKN2D, EIF5B, SLC31A2, GABRR3,
RPSA, PSMB6, MNAT1, GPR158, LAMA2, RPL14, NUDT9, HID1, EIF3H, GTF2H1, RPL37A, ANAPC11, CLDN6, RPL18A, DPY30, AGRN, LEFTY1, SLC38A9, PPM1H, VCX, ZNF185, LGALS7B, PGK1, SNCG, NDUFB8,
CPNE4, ALG5, EMG1, QTRT2, C4orf51, ACTR6, PSMG4, PHACTR2, RPL8, CNTNAP5, NDUFB7, NCALD, NDUFC2, PNRC1, LEO1, BLMH, PSMD1, SEC61G, ABCA1, DNAJB6, UACA, SCAF11, RGS5, TTI2, PKN2,
P4HA2, NME3, CPS1, IDH3B, SF3B5, FAU, GNPTG, UAP1L1, SNX12

Decreased expression (213):
RAB3IL1, OSBPL1A, SMIM19, RNF112, EMSY, FBN2, CFAP53, CSMD3, C12orf56, PTK2, GARNL3, APLF, PRDM1, GABRB3, ALDH4A1, CCNB2, DUSP8, ATRIP, POLA2, PGM5, SLC10A4, PIH1D2, FAM107A, SPTBN5, P2RY2,
BIN2, NDUFAF2, ISOC1, MAPK8IP3, PIK3R6, TNMD, EPN3, GALNT5, GALNT7, PIK3AP1, SNX11, CPNE5, ARHGAP15, PRSS50, ZNF678, FOSB, GDNF, TPGS2, USP26, GCKR, GRIA4, DOCK7, GDPD3, DMRT1, KLHDC8A,
KCNJ4, CBLIF, ARHGAP36, CFAP206, ZNF419, THSD8, OR52N2, NFAM1, ART4, HAS1, HLA-DOB, HEATR3, ABL1, CBX5, PNLIPRP2, SHE, MBTPS1, CHLSN, PCDHGA8, SHISA8, VEGFD, NECTIN3, DRP2, DENND10, TUG1,
SMAD4, PLTP, MCTP1, TGIF2, KIAA0232, FIBCD1, NEGR1, FAM162A, NEK9, TMEM132B, CCDC122, CPEB1, NSMF, MDC1, RARRES2, CDHR2, CEP76, IFT52, ADGRA2, TENM3, GLRB, WDFY2, HMGA2, ZNF341, CCDC47,
PHKA1, ZSCAN29, VKORC1L1, CTPS1, CD24, GCC1, WNK2, IFRD2, SMC3, TMEFF1, TMSB15C, CMTM7, CENPP, CAMK1D, LPIN1, ARLN, GPR137C, ANKRD34B, WDR5, MATN2, UBE2L3, PAQR9, CD59, ZYG11B, PANX2,
ZNF502, ADGRG2, GPSM3, TRAF3IP2, C8orf34, STYK1, FNBP4, SLC34A2, HMGXB4, ARPC1B, APOBEC3C, YY1AP1, TNS3, GOLGA3, LMO3, SLC13A3, ZNF180, CSMD2, UNG, FMNL2, NREP, MAST3, GARIN5A, CNIH2, TP53BP1,
NUP62CL, COA4, ST6GAL1, TSPAN5, LUZP1, CAD, KCNK17, DGKG, SCAMP5, MAPK8, NRG3, JPT1, RBM12, MPV17L, WIPF3, ERN1, ZFP64, IQSEC2, ARMCX3, UCK2, PDXP, ITGA6, PTPRJ, HMOX2, SLC1A2,
KCNH8, AK4, DEMA1, KIF13A, ENTPD2, PPTC7, PDIA5, ALKBH2, ST6GAL2, SLC6A6, GALNT13, BNC2, NKAIN1, ZNF236, C6orf132, ASS1, UBE2E3, SLC27A5, SPON1, FHL2, TTF2, NME4, C20orf204, EDN1, LTB,
PFKFB1, MAF1, HNRNPA2B1, AGBL2, ARMC10, CDCA7, SORBS2, RAPGEF5, TYW5, FADS2, LINGO2, SLC13A4, ACIN1
